Set: CRCGN016_MCF10A.WT.HP_24H:E08
Species: Homo sapiens
Database: Harmonizome dataset Carcinogenome Chemical Perturbation Carcinogenicity Signatures
Description: 3,3'-dimethylbenzidine.2hcl 33.99 um perturbation at 24 h in MCF10A.WT.HP (Carcinogenome)
Set type: small molecule perturbation
Association: gene-small molecule perturbation associations by differential expression of gene following small molecule perturbation
Measurement: gene expression by L1000 assay

Increased expression (15):
CCDC92, RRS1, NUP205, OLFML2B, CDKN1B, DHRS2, SCCPDH, NCK1, CHEK2, TPX2, HBA1, ASDURF, TLCD3A, CNDP2, NUP93

Decreased expression (37):
GDF15, BASP1, PMM2, CHIC2, CAB39, TIMM17B, CANT1, TENT4A, KIF20A, PLP2, MMP13, SLC7A5, PSME1, PFN1, TEAD3, STXBP2, SBDS, EXT1, LLGL2, GTF2H4, SRD5A1, ANKRD1, ADGRF5, HUNK, ZNF548,
MRPS10, ZNF787, XAB2, TTC23, NGF, CLSTN3, ACAN, POLG2, CMTR1, SPIDR, LGI2, LAMA5
